Set: BRD4
Species: Homo sapiens
Database: Harmonizome dataset LINCS L1000 CMAP CRISPR Knockout Consensus Signatures
Description: bromodomain containing 4. The protein encoded by this gene is homologous to the murine protein MCAP, which associates with chromosomes during mitosis, and to the human RING3 protein, a serine/threonine kinase. Each of these proteins contains two bromodomains, a conserved sequence motif which may be involved in chromatin targeting. This gene has been implicated as the chromosome 19 target of translocation t(15;19)(q13;p13.1), which defines an upper respiratory tract carcinoma in young people. Two alternatively spliced transcript variants have been described. [provided by RefSeq, Jul 2008] (NCBI Entrez Gene Database, 23476)
Link: https://ncbi.nlm.nih.gov/gene/23476
Set type: gene perturbation
Association: gene-gene associations by differential expression of gene A following perturbation of gene B
Measurement: gene expression by L1000 assay

Increased expression (250):
H2BC12, UCHL1, ADO, H2AC6, H1-2, SCD, DNAJC6, MAMLD1, SOX9, H2BC5, GSTM3, PEG10, TST, BHLHE41, SPON1, EFHD1, COTL1, KRT19, FTH1, PROM1, PRKAR2B, PXMP2, PEG3, AMOTL2, ARHGAP29,
BASP1, PALLD, AGRN, TM4SF1, KAZN, LHFPL6, AKR7A2, TSPAN4, TNNT1, TGM2, RGS10, IER5, DHCR24, GAS6, CYP1B1, PNMA1, CCDC92, RTN3, PAPSS2, ASCL1, NXN, MYH10, SPINT2, SIRT3, MYO6,
SLC1A1, H2BC9, H2BC21, NACC2, C14orf132, ACSF2, CCN2, CDH1, FAM171A1, MATN2, TUBB2B, NEU1, KCNJ16, KRCC1, POLR2L, PHLDA2, PFKL, PSIP1, VAMP8, DDAH1, EGR2, GSDME, PLLP, ITGA3, CDR2L,
GATA3, LYN, ELOVL5, GSN, ERLIN2, TJP2, APPBP2, EPS8L2, CELSR2, PTPRD, MRPS16, NFE2L2, HTRA1, KRT7, SAMD4A, COBL, G0S2, WWC1, NCAN, SQSTM1, FUCA1, SLC67A1, ACSL3, PLAAT3, MBL2,
NUAK1, SEC14L1, DPYSL2, ALDH3B1, CLDN10, KRT18, MAPK9, SGCE, FXYD6, ABLIM1, S100A10, ADCY9, AKR7A3, TNS3, APBB2, OLIG2, TXNRD1, PPFIA1, FAM107A, MYB, IQCE, WWC3, SCUBE2, IRF8, ERBB4,
NT5E, PDZK1, CES1, ATMIN, RGCC, TTC39A, MCCC1, SRR, TBC1D12, KRT8, SLC4A4, EPCAM, DTX4, CLIP2, BLNK, LZTFL1, PCGF2, SFRP4, DIPK1A, DRAP1, DOCK9, SIK1, EHD1, SERPINA5, CYBA,
ZCCHC14, PLAT, EHD2, CRIM1, SERPINB6, CLGN, ANXA2, ABHD4, MXRA7, PTGER4, MYRF, RRBP1, MICB, FIS1, SYT17, TALDO1, COG4, TRAPPC6A, ADGRG6, ABCC1, ASAP2, HMGCL, TNIP1, PLAU, DALRD3,
FADS3, TUBA1A, NBEA, IQCK, NAA40, MYO5C, VCAM1, IRX5, SYNJ2, MUC16, HMGA1, NRCAM, LOC283683, ASXL2, PTP4A2, GABRP, LEPR, FADS1, STX3, TUBB2A, BACE1, SPINT1, IRS1, TRAF3, TRPS1,
EGR1, VCL, MAPT, TRIB2, ACAA1, SIDT2, LIMCH1, CACNG4, NID2, MGAT4B, ZCCHC24, OMG, MYBL1, ABCA3, OPN3, ATP7B, ASRGL1, MYOF, DNAJB6, SCAND1, TBC1D9, CPB1, WWOX, ABAT, PKP4,
ELF3, JAK1, DPYSL4, MNAT1, GPR137B, TSPAN1, NHERF1, SHTN1, TEX2, NQO1, OBSL1, TNFRSF10B, MUC4, C1QL1, CLDN8, SUPV3L1, G6PD, H2AC25, CLIP3, HACD1, SAC3D1, SPAG16, DIP2C, PXDC1, SPATS2L

Decreased expression (249):
MAGEA3, SERPINB2, CXCL14, CSTA, LTF, JCHAIN, MAGEA12, SELENOP, XIC, CALML5, TCN1, TPM4, ITGA6, PLBD1, RPL10, CD36, PLIN2, SPINK5, HOXB6, CCN3, ARG1, S100A8, ASNS, CEACAM1, POLE2,
PLN, IFI16, CYTIP, GUSBP3, IL13RA2, MSX1, GGH, NIBAN1, S100P, CD163, LUM, MRPL42, EIF5, MAFB, MAGEA1, LY6D, IKZF1, ALOX5AP, PCOLCE2, HOPX, HOXB7, KRT6A, ZNF91, CDC20, RSL1D1,
ADI1, TMEM45A, S100A12, FABP6, ZNF430, DSC1, RPS5, ADM, SPRR1B, HOXB2, ZNF44, TENT5A, HSPB1, SERPINB5, TGFBI, AQP3, PDIA3, RNASE2, CASP1, TGFBR3, LYZ, NUSAP1, C1QA, S100A9, BCHE,
SELENBP1, C4BPA, EPHX3, LPAR6, PRAME, CSRP3, STAB1, AQP9, MKNK2, KRT16, MAGEA4, IVL, ZNF750, CTSG, CEACAM6, NEFM, CASP2, HAS2, RGS4, KRT1, MAGEA11, MPZL2, SLC16A1, DDIT4, IFI44,
RAD23B, KLF2, AKAP8L, SMAGP, MAN2A1, DSG1, ZNF207, SLC38A2, COXFA4L2, LAMP5, CXCL11, IFI27, ITK, CD14, SLC25A46, UGP2, EDNRB, RNASE3, ERGIC2, ID2, FABP5, HMG20B, TNFAIP6, SINHCAF, PAK1,
PTPRZ1, CNBP, DNAJA3, POF1B, ETS2, PLCB1, LARS1, MS4A3, KLF5, MPO, KRT2, DEFA4, LEF1, IKBKE, GPR171, MAP3K7CL, PCP4, IL33, EPHA4, TMEM204, MFAP2, SLN, RIOX2, FBL, DNM1L,
TAC1, MX2, IDE, TRMT2B, BRD4, HOXC6, QTRT1, PTH2R, CDK2AP1, CDSN, APOBEC3A, LAMA4, CHEK2, GNL3L, UAP1, DSG3, CEMIP, LCE2B, CCL20, GPNMB, NPL, UBE2E1, C1QB, LGALS3BP, AIM2,
LORICRIN, IGFBP2, HMOX1, G3BP1, NETO2, TLR2, LMNB1, NEDD4, FCN1, PSAT1, NFATC3, SORL1, BCL2A1, CXCL10, LANCL2, TTK, TMEM158, PRSS21, KLF7, SNAI2, ZNF124, RHOH, TLR4, RPL36, RNF125,
ID3, ID1, CREG1, NREP, ITGA8, GCH1, MMP8, CYP20A1, PRRX1, XBP1, GIMAP5, DCLK1, ZNF160, CLEC2B, AUTS2, IL18, IFI30, LSP1, GLUL, THBS2, FBXO11, MED21, EDN3, POSTN, CXCL2,
CLEC7A, YBX3, CD53, ACTC1, CEACAM8, ATF4, DDX39A, ANGPTL4, C5AR1, NUP50, CD164, LYPD3, EIF2S3, RBM3, PRR11, CXCL5, CROCCP2, PTPN13, ABCA8, DPYD, RBMS1, MTREX, USP15, RRP15
